Cadmium Chloride-8 uM in DMSO-Rat-Primary rat hepatocytes-1d
Rattus norvegicus, Enrichr library DrugMatrix

Set type: genes differentially expressed in rat or human cells and tissues after a compound
Resource: https://ntp.niehs.nih.gov/drugmatrix/

Up-regulated or higher (246):
Creld1, Sae1, Lypla1, Atp6v1a, Chchd4, Pgk1, Gadd45a, RGD1565157, Abcc2, Olig1, Vdac3, Aldh3a2, Selenbp1, Etf1, Gbe1, Gsta2, Pts, Serpina3c, Gnai3, Prdx1, Aig1, Pdia4, Eif4a1, Bckdhb, Lamtor1,
Acsl4, Morc3, Uso1, Rsl1d1, Akr1b15, Gspt1, Gpx2, Phlda3, Plrg1, Avpr1a, Tes, Lgals3, Arih1, Ttc1, Dlat, Chordc1, Laptm4b, Ran, Ca3, Arl5a, Canx, Sf3b2, Hmox1, Ciao2b, Sgta,
Fat1, Tmed4, Anxa5, Dnaja2, Gclc, Hspb8, Hspa8, Ppp1r15a, Spcs3, Nqo1, Fam111a, Ibsp, Pelo, Sdcbp, Hexa, Urod, Nap1l4, Actl6a, Hbs1l, Zdhhc16, Prps1, Acaa2, Dot1l, Retsat, Cdh1,
Pgrmc1, Stbd1, Tfrc, Tubb5, Lars1, Emc6, Gstp1, Tmem134, Glod5, Ppa1, Gc, Gclm, Kcna2, Tacr1, Slc16a3, Ddit4l, Reep6, Ugdh, Itgb1bp1, Ephx1, Cisd1, Cops4, Gdf15, Psme4, Ube3c,
Dnajc3, Tcp1, Dnase2b, Acads, Selenow, LOC494529, LOC302085, Dynll2, Gnb1, Snrpb, Osgin1, Fkbp1a, Kansl2, Pmp22, Pdlim5, Akt1, Gnpnat1, Hmgcr, Ostf1, Rnps1, Adm, Epcam, Mapk6, Map2k1, Cisd3,
Acy1, Psmd4, Slc25a3, Tspan3, Vdac2, Afg3l2, Cdkn1a, Cacybp, Nsun2, Abcb6, Ethe1, Gstm1, Gsta3, Rbis, Tmem14c, Atosb, LOC103690178, Clu, Tbce, Sms, Slc15a1, Eif4e, Sars1, Fmo5, Apoe, Emg1,
Tmed10, Ints14, Tmem41a, Psmd5, Zeb1, Pitrm1, Dnajb9, Bsg, Rps20, Eef2, Slc48a1, Selenoi, RGD1564906, Pdcd2, Ccng1, Cdr2, Oser1, Srxn1, Cox5a, Bax, Ldhal1, Ubqln1, Ldha, C18h18orf32, Klc1,
Cfl1, Slc2a1, Cfi, Anapc2, Copg1, Emc10, Ptgr1, Ugt2b15, Kmt5a, Skap2, Tmem97, Emc3, Fabp7, Cbs, Atp6ap2, Taldo1, Ampd3, Tagln, Ugt2b7, Rps11, Mgst1, Adsl, Acta1, Hmgn3, Bag2,
Eif5, Eif2s2, Hspa5, Akr7a3, Glyatl2, Dpp4, Fhl2, Fabp1, Shmt2, Ces1c, Gsr, Btg3, Gpat4, Trir, Abhd2, Pdlim1, Atf3, Acadm, Plcg1, Phb2, Ywhag, Cryab, Dennd5a, Pfdn1, Sec11c,
Bag3, Ola1, Cyp2a2, Fosl1, HSD3B, Fth1, Tmed7, Ccdc92, Alb, Me1, Ifrd1, Rbpms2, Ube2b, Flna, Ndrg1, Plk2, Dohh, Rab11a, Lyar, Eif2s1

Down-regulated or lower (354):
Abcb11, Acadl, Acadvl, Acta2, Adora3, Adtrp, Agrn, Akr1a1, Alg5, Amfr, Ammecr1l, Anapc11, Anapc5, Apoa1, Apoa2, Apoc1, Arf5, Arhgap8, Arl2bp, Asgr1, Atp5f1a, Atp5f1c, Atp5f1d, Atp5mc2, Atp5mc3,
Atp5mf, Atp5pb, Babam1, Babam2, Bach1, Bcap31, Bcas2, Bmp1, Bnip1, Btbd2, Btf3, Btg2, C13h1orf115, C17h6orf62-ps1, C1h11orf58, C1qbp, C2, C4bpa, C4bpb, C9, Cacul1, Calm2, Calm3, Carhsp1, Cavin3,
Ccdc47, Ccl2, Ccl6, Ccni, Cd63, Cd74, Cdc42, Cdc50a, Cdipt, Cdo1, Cebpd, Chpt1, Churc1, Ciao2a, Cib1, Cldn3, Cmtr1, Cnn3, Cnp, Cnppd1, Col18a1, Comt, Cops6, Cops9, Cox7a2l,
Cp, Cpb2, Cr1l, Ctsc, Ctsf, Cxcl1, Cxcl16, Cxcl9, Cxxc5, Cyb5a, Cycs, Cyp26b1, Cyp2c22, Dars1, Degs1, Dek, Depp1, Dio3, Dnajc15, Dpagt1, Dram2, Dsp, Dstn, Dusp2, Dynll1,
Ebpl, Eci3, Eef1b2, Eif3a, Eif4e2, Erlin1, Esd, Etfb, F10, F5, Fads3, Fbxw5, Fem1b, Fgb, Fndc3b, Gabarap, Gldc, Glod4, Glul, Gnai1, Grhpr, Guk1, Gypc, H1f0, Hadh,
Hao2, Havcr1, Hectd1, HIAT1, Hmg20b, Hmga2, Hmgn1, Hprt1, Hsbp1, Ilk, Irf2bpl, Irf7, Itih3, Itih4, Jun, Khk, Klf6, Pnp, Lage3, Lamp1, Lamp2, Lamtor2, Lcn2, Lgals8, LOC100910973,
LOC120101643, LOC685548, Lsr, Lurap1l, Lyplal1, Magt1, Man2c1, Mat2b, Med25, Mgat1, Micos10, Mif, Mpc1, Mrfap1, Mrpl16, Mrpl17, Mrpl30, Mrps23, Mrps33, Mrps35, Mrps5, Mtarc2, Mtch2, Mxd4, Myadm,
Ndfip1, Ndufa3, Ndufa5, Ndufb5, Ndufb8, Nedd4, Nedd8, Nfe2l2, Ninj1, Nipsnap3a, Nit1, Nlgn2, Nme3, Notch2, Npepl1, Npm1, Nupr1, Orm1, Osbpl9, Pabir1, Pacc1, Pah, Paics, Park7, Pawr,
Pbld1, Pcbp1, Pdcd6ip, Pdia3, Pecr, Perp, Pfdn5, Pgap6, Pigr, Pkp2, Plaat3, Plbd2, Plpp2, Pmvk, Pnrc1, Pold4, Pon2, Ppfibp1, Ppif, Ppp1cc, Ppp2r1b, Prph, Prr13, Psma4, Psma6,
Psmb10, Psmb9, Psmc1, Psmc2, Psme1, Psme2, Psmg1, Ptges2, Ptpn11, Pttg1ip, Rarres2, Rbbp7, Rbm3, Rbm39, Rbp1, Resf1, Rexo2, RGD1561181, Rhoc, Rnase4, Rnasek, Rnf130, Rnls, Rpl10, Rpl10a,
Rpl12, Rpl21, Rpl23, Rpl32, Rpl39, Rpl6, Rps10, Rps17, Rps19, Rps3a, Rps5, Rps6, Rras, Rrp7a, S100a16, Sar1b, Sdf4, Sec22b, Selenof, Selenoh, Selenop, Serpina3n, Serpinb9, Serping1, Sert1,
Skic8, Slc31a2, Slc39a4, Slc3a2, Slc4a4, Smad5, Snx5, Sod2, Sorbs2, Sparc, Spp2, Sqor, Srrm2, Stap2, Stat3, Stmn1, Stt3b, Sub1, Suclg1, Sult1a1, Swi5, Sypl1, Tagln2, Tbca, Tgif1,
Tgm2, Thada, Timm23, Tln1, Tm4sf4, Tmed2, Tmed9, Tmem147, Tmem176a, Tmem43, Tmem50a, Tnfaip1, Tnip1, Tpm4, Tprg1l, Tpt1, Tram1, Trappc1, Tsen34, Tubb4b, Txn1, Txndc15, Ube2j2, Ube2r2, Ubl3,
Ubr7, Ugp2, Upb1, Uqcrc2, Uqcrh, Urah, Use1, Usp14, Vegfa, Vmp1, Vps25, Vps72, Vtn, Wbp1l, Wbp2, Wdr13, Wdr83os, Wfdc2, Xpo7, Xylb, Ybx1, Yipf1, Yipf5, Ythdf3, Ywhah,
Zfand6, Zfp36l1, Zmat2, Zwint
